# COMMD7

Organism: Homo sapiens
Source: Harmonizome dataset LINCS L1000 CMAP CRISPR Knockout Consensus Signatures
Set type: gene perturbation
Association: gene-gene associations by differential expression of gene A following perturbation of gene B
Measurement: gene expression by L1000 assay

COMM domain containing 7.  (NCBI Entrez Gene Database, 149951)

Increased expression (248):
TIMM22, IFI27, HSPA1A, MT1X, MT1E, LSM5, ASS1, MT1G, SERPINB2, SGK1, GPNMB, HTRA1, CRYAB, AREG, NDRG1, MT1F, AOC1, MT1H, HSPA2, XIC, PTK2B, CTSD, UBE2L6, PLK2, CRABP1,
SAT1, IFIT1, BAMBI, COG7, H1-2, PEG10, SCPEP1, HMOX1, KLF4, PAN2, HSPB1, CRABP2, TNNT1, RTN2, IFIT2, CD9, APOD, IER5, SUPV3L1, TIPARP, ALDH7A1, CAPN3, TFPI2, RRAGD, SLC38A1,
PLAAT4, ADIRF, GPR137B, CDKN1A, LGALS3, SNAI2, STK26, TRIM29, GADD45A, NUDT9, CXCL8, MINK1, SCGB2A2, CCNG2, MXRA7, RPS27L, NEAT1, MT1HL1, IFI44L, BLNK, FTH1, CRYBG1, TXN, AMIGO2, SCAF4,
IFI6, SMURF2, TARP, KRT5, NPIPB3, HSPA6, BTG1, BASP1, RGS4, ISG20, IPO13, HAUS3, APOBEC3G, TRAPPC6A, PARP12, ARHGEF2, ANXA1, IFIT3, OFD1, CLTB, CFD, KRT14, KRT23, AZGP1, TSPO,
FAM162A, TGFA, LGALS4, LMNA, H2AC6, GGT1, GDPD3, CXCL10, ARMCX1, GREM1, VAV3, H2BC5, PRSS3, MX1, REXO2, SLC12A2, PPP1R16B, F3, PTGS2, VAMP1, IFI44, GPX2, GLA, DNAJC2, HERC6,
AKAP9, SP100, ISG15, SLC2A3, AHNAK, MT1M, GPRC5A, FABP5, PARM1, CITED2, RALA, GLRX, SFRP1, CLEC2B, NUPR1, CSRP2, ZBED2, SLC31A2, PTGER4, TAP1, ARL4C, OASL, RND3, HK2, PLOD2,
HOMER3, PPP1R3C, GAS6, IKZF1, UPP1, S100A9, KLHL24, CA12, CCL20, CMAHP, DDIT3, ATP2B2, SWAP70, DUSP5, CAPG, FEM1C, ALDH8A1, MAP1LC3B, OGA, RNF167, AKAP12, ARPC2, PLAAT3, SMPDL3A, PPP1R13B,
DGKA, PHF1, S100A11, SCGB1D2, MT2A, PELI1, PSMB9, WASL, SYT1, PYCARD, SPRY2, IL6R, GAS1, ANK2, SQOR, KLK10, LYN, CAPN1, RBM47, DCT, ROBO1, WT1, MPC2, PTN, NMRK1,
PLXNA1, PLS3, TRIP6, NDUFB2, TEX10, CLDN8, ADAMTS5, EFNB2, CALB1, CYRIA, RELB, MBOAT2, DNAJB2, FNDC3B, PMAIP1, POP7, VEGFA, ANXA4, IFRD1, DDX60, CD69, CTNND1, CTBP2, SEC61G, SH3YL1,
PERP, GOLGA8A, PIK3CA, PPP1R15A, JMJD6, TAC1, DKFZP586I1420, S100A8, BCL2A1, RAB6B, LGALS3BP, GABARAPL1, SQSTM1, PILRB, SPON2, S100A14, XAF1, TM4SF1, TUFT1, SGCE, OPN3, FRMD4B, AKR1B10

Decreased expression (249):
CTSZ, EIF1AY, RPS4Y1, EEF1A2, PRDX2, CD99, ARID4A, CNPY3, RAPSN, ALDH1A2, CDCA4, SRC, KDM5D, LEF1, ANOS1, CCDC86, NELL2, SLC47A1, TADA2A, B3GNT1, RBBP4, GPC3, MAGEA3, ACTB, XPO7,
NID1, SORD, CDCA3, BIRC5, KIF20A, OXA1L, PRPF19, ELOVL5, RBM3, CD93, DHRS3, ADCY3, KLHL23, WNT5A, EIF2AK2, SRSF1, LTBP1, SMARCA1, PGD, LTA4H, PSMC3, ALDH5A1, DDR2, HERPUD1, SIAH2,
PCGF2, CD302, DDOST, ANP32A, RPS6KA1, RNPS1, LTF, DHCR7, SLC25A6, RNASEH2A, SRP72, HMBS, ADO, MAGEA12, PCYOX1, SERBP1, APEX1, F2R, MYH10, CST3, TACC1, EPAS1, SERPINB9, EIF4G1, RHOA,
SUB1, GSTT1, COL18A1, ASF1B, FPGS, TAF9B, SPC25, CCNA2, COL4A5, WDR7, SAC3D1, RHOT1, ADAT1, CHPT1, NUCKS1, KANK2, SLIT2, PCSK1, KIF14, LCP1, DIRAS3, TAL1, CAPNS1, TRMT5, NQO2,
FADS1, ALDH1A3, OIP5, RNASE6, PRMT1, ALDOC, PBX1, TMEM47, DHCR24, HOXB7, SET, CAPRIN1, MAP2K6, NR2F1, MSX1, BCLAF1, LMNB1, BRCA1, INPP5A, PDE3B, POGK, PER3, HOXB6, UBL4A, DEK,
MS4A6A, APOBEC3A, GANAB, ASH2L, SLC35E2B, SNRPB, RHOB, CFH, VANGL1, DCAF10, RRS1, COL4A6, NHERF1, TPGS2, TAF15, SORL1, FASN, PLBD1, EIF3I, CD14, JPT2, CPVL, PTBP1, THYN1, ATXN7L3B,
ABITRAM, REEP1, PRUNE1, SELL, MOCOS, GCHFR, NEIL3, PMM2, TIMP3, PRMT5, DPYSL3, SRP9, NAP1L4, FCER1A, TXLNA, UBE2I, FTO, DLGAP5, CHKB, TMEM204, HNMT, SHTN1, LIG1, GPSM2, KLHDC3,
PXMP2, GIMAP4, TALDO1, LY6D, HOPX, ELP1, FARSA, AGT, PRKDC, NCAPD2, WDR70, SLC22A4, KCNK3, MARCHF7, MNDA, PSAT1, PIP4K2B, ZBED1, TMCC2, TFAP2C, ODAM, ALDH3A2, TUBB2A, KDM1A, SNX5,
RSL1D1, WASHC4, IER2, PTPRZ1, EGR2, DCTN4, MAGEA4, HLA-DPA1, IFRD2, WDR76, SNRNP200, MOXD1, GDI2, CCR2, CDC6, DNAJA3, LAPTM5, VCP, ABCC3, SMARCD2, CCT5, AP1S2, UQCC1, SUPT16H, SLA,
CPB1, EHBP1, CH25H, APLP1, LIN7C, IMPA2, NDN, POFUT1, SLC26A2, EPHB2, VCAN, MYBL2, PLAGL2, HBB, FMO2, MEN1, LAGE3, MPP1, RTN1, RPRD1A, E2F8, CIT, LCMT2, PPP1CB

Link: https://ncbi.nlm.nih.gov/gene/149951
